Gene list: AT7519_SW 1088
Species: Homo sapiens
Database: Harmonizome dataset Tahoe Therapeutics Tahoe 100M Perturbation Atlas
Description: AT7519 perturbation in SW 1088 cell line (Tahoe Therapeutics)
Set type: drug perturbation
Association: gene-drug perturbation associations by differential expression of gene following drug perturbation
Measurement: gene expression by RNA-seq

Increased expression (100):
B2M MYH9 COL6A3 NDRG1 FTH1 CD44 SPARC VEGFA SLC2A1 ERO1A PKM CALR RNF145 KMT2E HYCC1 KYNU POTEF PTPN14 ZC3HAV1 ZNF292 ELL2 EXT1 IGFBP3 FNDC3B PLOD2
RYBP TXNIP ARRDC3 BHLHE40 NAMPT HILPDA P4HA1 RNF24 NRXN3 ARL6IP1 GBE1 ZNF395 CYLD UGCG MARCKS ANXA5 ITGA3 MSN TRA2A PCBP2 RTN4 FNDC3A HUWE1 MYADM CTNNB1
GRID1 NR3C1 TOP2A IGFBP5 PABPC1 MATR3 SLC2A3 INSIG2 ANKRD28 CCNL1 ZNF638 GLS2 EIF4A1 ATP13A3 UBA6 CAV1 MAP1B MXI1 COL5A1 MKI67 AP2B1 FAM13A FAT1 ZMIZ1 MYLK
ANKRD37 SMAD3 SYNPO SSBP2 MKLN1 MEF2A DYRK1A MACF1 HSP90B1 CCNI ITM2B STAT3 FUS PPP1R15A ERBIN TENT2 AOPEP TPI1 PTGES2 HOOK2 TAGLN2 SHC1 SNX13 COL7A1 IL6ST

Decreased expression (100):
- FN1 (fibronectin 1)
- HSPA5 (heat shock protein family A (Hsp70) member 5)
- TMSB10 (thymosin beta 10)
- TIMP3 (TIMP metallopeptidase inhibitor 3)
- HLA-B (major histocompatibility complex, class I, B)
- CXCL8 (C-X-C motif chemokine ligand 8)
- HMGA2 (high mobility group AT-hook 2)
- SERPINE2 (serpin family E member 2)
- P4HA2 (prolyl 4-hydroxylase subunit alpha 2)
- CDH13 (cadherin 13)
- WSB1 (WD repeat and SOCS box containing 1)
- TPT1 (tumor protein, translationally-controlled 1)
- PTMA (prothymosin alpha)
- RAD51B (RAD51 paralog B)
- ZMYND8 (zinc finger MYND-type containing 8)
- AP3B1 (adaptor related protein complex 3 subunit beta 1)
- S100A6 (S100 calcium binding protein A6)
- F3 (coagulation factor III, tissue factor)
- TMEM158 (transmembrane protein 158)
- RAI14 (retinoic acid induced 14)
- MT2A (metallothionein 2A)
- TUBB (tubulin beta class I)
- EIF1 (eukaryotic translation initiation factor 1)
- RPLP1 (ribosomal protein lateral stalk subunit P1)
- ZCCHC7 (zinc finger CCHC-type containing 7)
- NAV2 (neuron navigator 2)
- RRBP1 (ribosome binding protein 1)
- BACE2 (beta-secretase 2)
- SEMA5A (semaphorin 5A)
- RPS5 (ribosomal protein S5)
- PRRC2C (proline rich coiled-coil 2C)
- AGAP1 (ArfGAP with GTPase domain, ankyrin repeat and PH domain 1)
- TPM4 (tropomyosin 4)
- ANKIB1 (ankyrin repeat and IBR domain containing 1)
- RPS23 (ribosomal protein S23)
- PDE4D (phosphodiesterase 4D)
- RPS8 (ribosomal protein S8)
- EFNA5 (ephrin A5)
- AHNAK (AHNAK nucleoprotein)
- RPS24 (ribosomal protein S24)
- LIMS1 (LIM zinc finger domain containing 1)
- TM4SF1 (transmembrane 4 L six family member 1)
- PSD3 (pleckstrin and Sec7 domain containing 3)
- RPL34 (ribosomal protein L34)
- KMT2C (lysine methyltransferase 2C)
- ANKRD17 (ankyrin repeat domain 17)
- LRRFIP1 (LRR binding FLII interacting protein 1)
- NSD3 (nuclear receptor binding SET domain protein 3)
- RBMS1 (RNA binding motif single stranded interacting protein 1)
- CHD9 (chromodomain helicase DNA binding protein 9)
- TTC3 (tetratricopeptide repeat domain 3)
- RPS11 (ribosomal protein S11)
- TFPI (tissue factor pathway inhibitor)
- RPL37 (ribosomal protein L37)
- SMURF1 (SMAD specific E3 ubiquitin protein ligase 1)
- CDK13 (cyclin dependent kinase 13)
- DCBLD2 (discoidin, CUB and LCCL domain containing 2)
- SDC4 (syndecan 4)
- TMSB4X (thymosin beta 4 X-linked)
- MT1X (metallothionein 1X)
- COL6A2 (collagen type VI alpha 2 chain)
- RASA2 (RAS p21 protein activator 2)
- RPL35A (ribosomal protein L35a)
- DHRSX (dehydrogenase/reductase X-linked)
- BIRC6 (baculoviral IAP repeat containing 6)
- MORF4L2 (mortality factor 4 like 2)
- ITCH (itchy E3 ubiquitin protein ligase)
- RPL26 (ribosomal protein L26)
- RPLP2 (ribosomal protein lateral stalk subunit P2)
- FBXO11 (F-box protein 11)
- VCL (vinculin)
- ENO1 (enolase 1)
- KAZN (kazrin, periplakin interacting protein)
- MAP4 (microtubule associated protein 4)
- PSMA7 (proteasome 20S subunit alpha 7)
- PTGS2 (prostaglandin-endoperoxide synthase 2)
- ZFAND3 (zinc finger AN1-type containing 3)
- LUC7L (LUC7 like)
- CAVIN1 (caveolae associated protein 1)
- IARS1 (isoleucyl-tRNA synthetase 1)
- RPL12 (ribosomal protein L12)
- LASP1 (LIM and SH3 protein 1)
- SMYD3 (SET and MYND domain containing 3)
- HERC4 (HECT and RLD domain containing E3 ubiquitin protein ligase 4)
- CLINT1 (clathrin interactor 1)
- TM9SF3 (transmembrane 9 superfamily member 3)
- PCNX4 (pecanex 4)
- RPS19 (ribosomal protein S19)
- PURA (purine rich element binding protein A)
- TAS2R14 (taste 2 receptor member 14)
- BDP1 (BDP1 general transcription factor IIIB subunit)
- FRMD6 (FERM domain containing 6)
- LPP (LIM domain containing preferred translocation partner in lipoma)
- AUTS2 (activator of transcription and developmental regulator AUTS2)
- PPP3R1 (protein phosphatase 3 regulatory subunit B, alpha)
- H3-3B (H3.3 histone B)
- NBAS (NBAS subunit of NRZ tethering complex)
- OSMR (oncostatin M receptor)
- CALU (calumenin)
- ARHGAP5 (Rho GTPase activating protein 5)
